SR 11237
Homo sapiens, Enrichr library Proteomics Drug Atlas 2023

Set type: proteins whose abundance changes after treatment with a compound
Resource: https://www.nature.com/articles/s41587-022-01539-0

Up-regulated or higher (142):
ACSL3 ACTG1 ACTN1 ADAM11 ADM ALDH1A1 ALG10B ANGPTL4 APOBEC3B ATP13A2 ATXN1 B2M BRWD1 BTF3 C2CD3 CCDC158 CCT7 CDK2AP1 CLASP1 CNTNAP3 COA5 COX16 CPT1A CYP24A1 DAPK1
DERPC DHRS3 DNAJA1 DRC9 EHF ELF3 EPB41L1 ESAM F8 FAM133A FKBP1A FOSL2 FZD7 GAREM1 GDF15 GNPAT H1-2 H1-3 H2AZ1 H4C1 HAS3 HHEX HMGA1 HSPA8 HSPE1
HYLS1 ID1 IL17RA JOSD1 KDM4C KDM5D KIAA0753 KLF3 KLF4 KLK6 LPCAT3 MAP3K2 MCOLN1 MCPH1 MSX1 NCOR1 NDUFA3 NR2C1 PAFAH1B2 PAICS PCBP1 PCSK9 PDSS1 PFKFB1 PFN1
PGAM4 PIP PKLR PLIN2 PON3 PPIA PPIE PPP4R4 PRDX4 PROSER2 PRR14L PTPRD PTPRJ RABL2A RAD18 RAD52 RASSF3 RBM18 RESF1 RGN RHOF RNF141 RNF145 RPL18 RPL37
RPL3L RPL7 RPL9 RPLP0 RPS16 RPS20 SASH1 SCD SCNN1A SEMA4D SFXN5 SH3RF2 SINHCAF SIPA1L2 SLC35F3 SOX9 SPTA1 SRGAP3 SUCO TACSTD2 TBC1D30 TCOF1 TIAM1 TIAM2 TINAGL1
TMC4 TNFRSF6B TOX2 TPM4 TRIAP1 TTLL4 TTPA VCAN VHL WSB2 YWHAE ZG16B ZNF114 ZNF12 ZNF335 ZNF57 ZXDC

Down-regulated or lower (148):
- PTGES (prostaglandin E synthase)
- NCOA3 (nuclear receptor coactivator 3)
- DKK1 (dickkopf Wnt signaling pathway inhibitor 1)
- AHI1 (Abelson helper integration site 1)
- FRMPD3 (FERM and PDZ domain containing 3)
- CTNND2 (catenin delta 2)
- CLIC3 (CLIC family member 3)
- NUMBL (NUMB like endocytic adaptor protein)
- ARHGEF39 (Rho guanine nucleotide exchange factor 39)
- WDR25 (WD repeat domain 25)
- SULT1A3 (sulfotransferase family 1A member 3)
- CDC37L1 (cell division cycle 37 like 1, HSP90 cochaperone)
- STARD5 (StAR related lipid transfer domain containing 5)
- RAET1G (retinoic acid early transcript 1G)
- ZNF669 (zinc finger protein 669)
- MTHFR (methylenetetrahydrofolate reductase)
- SRD5A3 (steroid 5 alpha-reductase 3)
- SDC1 (syndecan 1)
- RAP1B (RAP1B, member of RAS oncogene family)
- ALDH2 (aldehyde dehydrogenase 2 family member)
- CD63 (CD63 molecule)
- DNAH12 (dynein axonemal heavy chain 12)
- SPSB3 (splA/ryanodine receptor domain and SOCS box containing 3)
- ALDH3B1 (aldehyde dehydrogenase 3 family member B1)
- KCNAB1 (potassium voltage-gated channel subfamily A regulatory beta subunit 1)
- RMND5B (required for meiotic nuclear division 5 homolog B)
- SERPINB8 (serpin family B member 8)
- SGSH (N-sulfoglucosamine sulfohydrolase)
- ADIPOR1 (adiponectin receptor 1)
- CRYBG2 (crystallin beta-gamma domain containing 2)
- NOTCH3 (notch receptor 3)
- CORO1B (coronin 1B)
- KIRREL1 (kirre like nephrin family adhesion molecule 1)
- PCSK6 (proprotein convertase subtilisin/kexin type 6)
- USH2A (usherin)
- PJA2 (praja ring finger ubiquitin ligase 2)
- SYTL1 (synaptotagmin like 1)
- ZNF564 (zinc finger protein 564)
- CCNDBP1 (cyclin D1 binding protein 1)
- GORASP1 (golgi reassembly stacking protein 1)
- FTH1 (ferritin heavy chain 1)
- TM7SF3 (transmembrane 7 superfamily member 3)
- FTL (ferritin light chain)
- SFXN2 (sideroflexin 2)
- C5 (complement C5)
- LANCL3 (LanC like family member 3)
- YIPF3 (Yip1 domain family member 3)
- C7 (complement C7)
- CDA (cytidine deaminase)
- CARD8 (caspase recruitment domain family member 8)
- PLXNB1 (plexin B1)
- LIMCH1 (LIM and calponin homology domains 1)
- RHOD (ras homolog family member D)
- DOLPP1 (dolichyldiphosphatase 1)
- FAM3A (FAM3 metabolism regulating signaling molecule A)
- MARS2 (methionyl-tRNA synthetase 2, mitochondrial)
- RAB27B (RAB27B, member RAS oncogene family)
- KMT5C (lysine methyltransferase 5C)
- ARG2 (arginase 2)
- ADCK1 (aarF domain containing kinase 1)
- SERBP1 (SERPINE1 mRNA binding protein 1)
- ACE (angiotensin I converting enzyme)
- PCGF3 (polycomb group ring finger 3)
- SLC2A3 (solute carrier family 2 member 3)
- ABAT (4-aminobutyrate aminotransferase)
- DNAJB6 (DnaJ heat shock protein family (Hsp40) member B6)
- TTYH3 (tweety family member 3)
- DYRK2 (dual specificity tyrosine phosphorylation regulated kinase 2)
- MGLL (monoglyceride lipase)
- BRI3BP (BRI3 binding protein)
- DNAJB4 (DnaJ heat shock protein family (Hsp40) member B4)
- DNAL4 (dynein axonemal light chain 4)
- CKM (creatine kinase, M-type)
- TSPYL2 (TSPY like 2)
- RBM4B (RNA binding motif protein 4B)
- TBC1D13 (TBC1 domain family member 13)
- SERPINE1 (serpin family E member 1)
- OLFM2 (olfactomedin 2)
- BMERB1 (bMERB domain containing 1)
- ENPP5 (ectonucleotide pyrophosphatase/phosphodiesterase family member 5)
- TMEM120A (transmembrane protein 120A)
- AKR1C2 (aldo-keto reductase family 1 member C2)
- SLC67A1 (solute carrier family 67 member 1)
- SREBF2 (sterol regulatory element binding transcription factor 2)
- DUSP4 (dual specificity phosphatase 4)
- DPYD (dihydropyrimidine dehydrogenase)
- NBEAL1 (neurobeachin like 1)
- FAT4 (FAT atypical cadherin 4)
- CRIM1 (cysteine rich transmembrane BMP regulator 1)
- SEC24D (SEC24 homolog D, COPII component)
- NR4A2 (nuclear receptor subfamily 4 group A member 2)
- RXRG (retinoid X receptor gamma)
- LAMC2 (laminin subunit gamma 2)
- PPARGC1B (PPARG coactivator 1 beta)
- ARID3A (AT-rich interaction domain 3A)
- APOB (apolipoprotein B)
- HMCN1 (hemicentin 1)
- DHRS13 (dehydrogenase/reductase 13)
- TM7SF2 (transmembrane 7 superfamily member 2)
- HBA1 (hemoglobin subunit alpha 1)
- PLCD1 (phospholipase C delta 1)
- MYH15 (myosin heavy chain 15)
- ZNF707 (zinc finger protein 707)
- NKD2 (NKD inhibitor of Wnt signaling pathway 2)
- HES1 (hes family bHLH transcription factor 1)
- TMEM68 (transmembrane protein 68)
- ETNK2 (ethanolamine kinase 2)
- ALDH6A1 (aldehyde dehydrogenase 6 family member A1)
- RXRB (retinoid X receptor beta)
- NT5E (5'-nucleotidase ecto)
- PHF1 (PHD finger protein 1)
- DOCK11 (dedicator of cytokinesis 11)
- RASAL1 (RAS protein activator like 1)
- LZTS1 (leucine zipper tumor suppressor 1)
- SLC25A14 (solute carrier family 25 member 14)
- ITGAM (integrin subunit alpha M)
- KANK2 (KN motif and ankyrin repeat domains 2)
- FYRD1 (FYRN and FYRC domains INO80 complex interactor 1)
- DENND3 (DENN domain containing 3)
- AGAP1 (ArfGAP with GTPase domain, ankyrin repeat and PH domain 1)
- CCDC90B (coiled-coil domain containing 90B)
- SYNE3 (spectrin repeat containing nuclear envelope family member 3)
- PMM1 (phosphomannomutase 1)
- TSPAN3 (tetraspanin 3)
- MPV17L2 (MPV17 mitochondrial inner membrane protein like 2)
- BICRAL (BICRA like chromatin remodeling complex associated protein)
- CPN1 (carboxypeptidase N subunit 1)
- RXRA (retinoid X receptor alpha)
- CABLES2 (Cdk5 and Abl enzyme substrate 2)
- MFSD8 (major facilitator superfamily domain containing 8)
- GSTM5 (glutathione S-transferase mu 5)
- TTC19 (tetratricopeptide repeat domain 19)
- WDFY2 (WD repeat and FYVE domain containing 2)
- VGF (VGF nerve growth factor inducible)
- GZF1 (GDNF inducible zinc finger protein 1)
- ANKRD12 (ankyrin repeat domain 12)
- CBARP (CACN subunit beta associated regulatory protein)
- NRP1 (neuropilin 1)
- DEPDC1 (DEP domain containing 1)
- SLC38A12 (solute carrier family 38 member 12)
- IFITM3 (interferon induced transmembrane protein 3)
- AP4S1 (adaptor related protein complex 4 subunit sigma 1)
- RARA (retinoic acid receptor alpha)
- BBS1 (Bardet-Biedl syndrome 1)
- PDE3B (phosphodiesterase 3B)
- ABRAXAS1 (abraxas 1, BRCA1 A complex subunit)
- ASAP3 (ArfGAP with SH3 domain, ankyrin repeat and PH domain 3)
- SCARB2 (scavenger receptor class B member 2)
